Mutant And Wild Type Cytoplasmic HTT Interacting Proteins PMID22556411
Mus musculus, Enrichr library HDSigDB Mouse 2021

Study: PMID:22556411
Set type: gene signatures collected for Huntington's disease research
Resource: https://www.hdinhd.org/

Genes (340):
Abi1 Ablim1 Acaa2 Actb Actbl2 Actc1 Actg1 Actn1 Actn4 Actr1b Actr2 Actr3 Actr3b Adam23 Add1 Add2 Agap2 Ago2 Ahi1 Akap8 Ank2 Ap2a1 Ap2b1 Arfgap1 Arhgap39
Arl8a Armc8 Arpc1a Arpc2 Arpc3 Arpc4 Arpc5l Atl1 Atp1a1 Atp1a3 Atp2a2 Atp2b1 Atp9a Bcan Bckdk Btbd17 Calm3 Camk2b Camk2d Camk2g Cap1 Caprin1 Capza1 Capza2 Capzb
Cc2d1a Ccdc88c Cisd3 Clasp2 Clip2 Clns1a Cltb Cltc Cnp Coprs Coro1a Coro1b Coro1c Coro2a Coro2b Coro6 Cpne9 Csnk2b Cycs Cyfip1 Cyfip2 Dapk1 Dbn1 Dclk2 Dctn1
Dctn4 Ddx1 Ddx17 Ddx5 Dgkb Dgkz Dhx15 Dhx29 Dhx9 Dlgap4 Dnaja1 Dnaja2 Dnaja3 Dnajc13 Dnm1 Dpysl4 Dpysl5 Dync1i2 Dync1li2 Dynll1 Echs1 Eef1d Eif2s1 Eif3c Eif3d
Eif3i Eif4a2 Elavl1 Elmo2 Epb41l1 Epb41l3 Eps15 Ewsr1 Fahd2a Farp1 Fmr1 Fnta Fubp1 Fus Fxr2 G3bp1 G3bp2 Gap43 Gapdhrt2 Gas2l1 Gdi2 Gnao1 Gnb1 Gnb2 Gnl1
Gsn Gtf2i Habp4 Hadha Hdgfl3 Hdhd2 Herc2 Hmgb1 Hmgb2 Hnrnpa2b1 Hnrnpa3 Hnrnph1 Hnrnph2 Hnrnpk Hnrnpll Hnrnpul1 Hpcal4 Hsd17b10 Hspa12a Hspa9 Hsph1 Idh3b Ilf2 Ilf3 Ina
Iqsec2 Itsn1 Jmy Kbtbd11 Kndc1 Krt10 Lima1 Lin7c Lrrfip2 Lsm10 Maged1 Map3k12 Mbp Mccc2 Mfsd6 Msi2 mt-Co2 Mthfd1l Mycbp2 Myh10 Myh11 Myl4 Myl6 Myl6b Myo18a
Myo1b Myo1c Myo1e Myo5a Myo5b Myo6 Naca Nap1l4 Nav1 Ndrg2 Nefl Nefm Ngef Nipsnap2 Nono Nptn Nsf Nudt21 Nwd2 Pabpc4 Pclo Pdha1 Pfkm Pgrmc1 Pi4ka
Pip4k2c Pip5k1c Ppfia3 Ppib Ppp1ca Ppp1r9a Ppp1r9b Ppt1 Prdx2 Prdx6 Prkar2b Prkcb Prkra Prmt5 Psd3 Psmd8 Pspc1 Ptprn2 Purb Purg Pycr2 Rab14 Rack1 Rbfox1 Rbfox3
Rbmx Rcc2 Rcn2 Reep2 Rpl10a Rpl11 Rpl12 Rpl13 Rpl14 Rpl15 Rpl17 Rpl18 Rpl19 Rpl22l1 Rpl23 Rpl27 Rpl28 Rpl3 Rpl30 Rpl32 Rpl4 Rpl5 Rpl6 Rpl7 Rpl7a
Rpl9 Rplp0 Rplp1rt Rplp2-ps1 Rpn2 Rps10 Rps12 Rps13 Rps14 Rps15 Rps16 Rps20 Rps21 Rps23 Rps25 Rps27 Rps28 Rps3 Rps6 Rps7 Rps9 Rtn1 Rtn3 Sbf1 Scamp1
Scg2 Scrib Scyl2 Septin5 Septin7 Septin8 Serbp1 Sf3a3 Sfpq Slc25a4 Slc6a17 Slc6a7 Snap25 Snap91 Snd1 Snrpd1 Snrpd2 Snrpd3 Spacdr Sptan1 Srgap2 Srgap3 Srpk1 Srrt Srsf1
Srsf3 Ssb Stk4 Strap Strbp Stx1b Stxbp1 Sub1 Sucla2 Sv2b Syncrip Synpo Taf15 Tceal3 Terf2 Tmod1 Tmod2 Tnik Tpd52l2 Trim2 Ttc7b Tubb4a Tubb6 Tubg1 Tufm
Twf1 Twf2 Uba52 Ubl4a Ulk2 Usp10 Vamp1 Vapb Vdac1 Wdr1 Wdr47 Wdr77 Ybx1 Ybx2 Ybx3
